Organism: Homo sapiens
Source: Harmonizome dataset Tahoe Therapeutics Tahoe 100M Perturbation Atlas
Set type: drug perturbation
Association: gene-drug perturbation associations by differential expression of gene following drug perturbation
Measurement: gene expression by RNA-seq

Increased expression (100):
- BHLHE40 (basic helix-loop-helix family member e40)
- FMNL2 (formin like 2)
- CD44 (CD44 molecule (IN blood group))
- NAV2 (neuron navigator 2)
- ELL2 (elongation factor for RNA polymerase II 2)
- CAPRIN2 (caprin family member 2)
- MYH9 (myosin heavy chain 9)
- POLR2A (RNA polymerase II subunit A)
- ESYT2 (extended synaptotagmin 2)
- PKM (pyruvate kinase M1/2)
- RNF145 (ring finger protein 145)
- ITGB1 (integrin subunit beta 1)
- BIRC3 (baculoviral IAP repeat containing 3)
- ARHGEF12 (Rho guanine nucleotide exchange factor 12)
- TAF1D (TATA-box binding protein associated factor, RNA polymerase I subunit D)
- YAP1 (Yes1 associated transcriptional regulator)
- KTN1 (kinectin 1)
- DYNC1H1 (dynein cytoplasmic 1 heavy chain 1)
- ETS1 (ETS proto-oncogene 1, transcription factor)
- SLC2A3 (solute carrier family 2 member 3)
- TXNRD1 (thioredoxin reductase 1)
- NAMPT (nicotinamide phosphoribosyltransferase)
- CTNNA1 (catenin alpha 1)
- XPO1 (exportin 1)
- RAB6A (RAB6A, member RAS oncogene family)
- TAF15 (TATA-box binding protein associated factor 15)
- DERA (deoxyribose-phosphate aldolase)
- SEMA4B (semaphorin 4B)
- STK24 (serine/threonine kinase 24)
- SMAD3 (SMAD family member 3)
- ARRDC3 (arrestin domain containing 3)
- PTPN12 (protein tyrosine phosphatase non-receptor type 12)
- COG5 (component of oligomeric golgi complex 5)
- CHD1 (chromodomain helicase DNA binding protein 1)
- BASP1 (brain abundant membrane attached signal protein 1)
- MSN (moesin)
- NGLY1 (N-glycanase 1)
- ERO1A (endoplasmic reticulum oxidoreductase 1 alpha)
- RTN4 (reticulon 4)
- PBX3 (PBX homeobox 3)
- FNDC3B (fibronectin type III domain containing 3B)
- RBM39 (RNA binding motif protein 39)
- HNRNPU (heterogeneous nuclear ribonucleoprotein U)
- MARCHF6 (membrane associated ring-CH-type finger 6)
- FAM3C (FAM3 metabolism regulating signaling molecule C)
- PDE8A (phosphodiesterase 8A)
- MT2A (metallothionein 2A)
- EEF1A1 (eukaryotic translation elongation factor 1 alpha 1)
- AKAP12 (A-kinase anchoring protein 12)
- CEP250 (centrosomal protein 250)
- UBAC2 (UBA domain containing 2)
- MRE11 (MRE11 double strand break repair nuclease)
- CEP295 (centrosomal protein 295)
- OGA (O-GlcNAcase)
- ZNF292 (zinc finger protein 292)
- GPRC5A (G protein-coupled receptor class C group 5 member A)
- PRKDC (protein kinase, DNA-activated, catalytic subunit)
- SREK1 (splicing regulatory glutamic acid and lysine rich protein 1)
- SVIL (supervillin)
- NBAS (NBAS subunit of NRZ tethering complex)
- TAOK3 (TAO kinase 3)
- PHF20 (PHD finger protein 20)
- EEF2 (eukaryotic translation elongation factor 2)
- TENT2 (terminal nucleotidyltransferase 2)
- POTEF (POTE ankyrin domain family member F)
- IRAK2 (interleukin 1 receptor associated kinase 2)
- ASAP1 (ArfGAP with SH3 domain, ankyrin repeat and PH domain 1)
- CSNK1A1 (casein kinase 1 alpha 1)
- DOCK4 (dedicator of cytokinesis 4)
- TPM3 (tropomyosin 3)
- TPX2 (TPX2 microtubule nucleation factor)
- DIAPH1 (diaphanous related formin 1)
- USP36 (ubiquitin specific peptidase 36)
- IGFBP3 (insulin like growth factor binding protein 3)
- RB1CC1 (RB1 inducible coiled-coil 1)
- PCCA (propionyl-CoA carboxylase subunit alpha)
- SETD5 (SET domain containing 5)
- PHC3 (polyhomeotic homolog 3)
- SAMD4A (sterile alpha motif domain containing 4A)
- AFF1 (ALF transcription elongation factor 1)
- KDM2A (lysine demethylase 2A)
- ECPAS (Ecm29 proteasome adaptor and scaffold)
- DYNC2H1 (dynein cytoplasmic 2 heavy chain 1)
- ITGB4 (integrin subunit beta 4)
- MYO9B (myosin IXB)
- NUMA1 (nuclear mitotic apparatus protein 1)
- DNMBP (dynamin binding protein)
- PCNX1 (pecanex 1)
- CWF19L2 (CWF19 like cell cycle control factor 2)
- WWC1 (WW and C2 domain containing 1)
- SRPK2 (SRSF protein kinase 2)
- CUL5 (cullin 5)
- HELZ (helicase with zinc finger)
- DTNA (dystrobrevin alpha)
- PDE4D (phosphodiesterase 4D)
- PSME4 (proteasome activator subunit 4)
- NPM1 (nucleophosmin 1)
- FLNB (filamin B)
- ZFC3H1 (zinc finger C3H1-type containing)
- AKAP13 (A-kinase anchoring protein 13)

Decreased expression (100):
GAPDH, TPT1, INTS6, HMGA2, FMN1, PLOD2, MTHFD1L, DPYD, PCNX4, TMSB10, ATM, PCED1B, AEBP2, RABGEF1, N4BP2L2, LDHA, HSPA5, LPP, ATG7, PNRC1, YWHAB, CD55, TM4SF1, MDGA2, RALY,
ASPH, CLIP1, BRIP1, TPI1, UGGT2, ANGPTL4, DDX5, ZBTB20, ARPC2, PHF3, GNAS, C6orf62, VCL, BTG1, RPL26, DCBLD2, DENND1A, RPL32, AHNAK, IER3, TMEM14B, ARHGAP5, FUS, WNT2B, CFH,
SLC38A2, HSPH1, IARS1, EIF1, POFUT4, VIM, NDRG1, RPL34, PATJ, SPDYA, NABP1, LOC112694756, EIF2S2, APOLD1, ARMH4, STXBP1, TIAM2, SERPINE2, ATG10, CAVIN1, CCDC138, WWOX, PTMA, HLA-C, NEDD4L,
NCOA6, DNAAF9, RPS21, GCC2, HSP90B1, SLC35F3, NR6A1, TNRC6B, FAM114A1, GLRX, MCTP1, GNB1, LRCH3, RAPGEF4, TRIM56, CEP290, TMEM263, MBD5, ANKRD11, STARD4, STXBP5, ERCC6L2, PALM2AKAP2, GPR75-ASB3, IMMP2L

Gene list: Balsalazide (sodium hydrate)_SW 1271
Balsalazide (sodium hydrate) perturbation in SW 1271 cell line (Tahoe Therapeutics)
